Organism: Homo sapiens
Source: BioGRID ORCS
Library: Human CRISPR Library v.1.1 (CRISPRn, knockout, Cas9)
Format: Pool, negative selection
Genes scored: 17995
Analysis: BAGEL
Hit criterion: Score.1 (Bayes Factor) > 0.0
Study: Behan FM (2019), PMID 30971826

Hits (1289):
RPS28, POLR2K, RPS29, RPL5, RPL32, RPL37A, PHB2, RAN, POLR2A, UBL5, DHDDS, AURKB, PHB1, KIF23, RPL21, GINS2, SNRPE, RPS15, LRR1, CDC27, SF3B3, KIF11, RPS15A, POLR3B, PRPF38A,
AARS1, CKAP5, PRPF19, EWSR1, SNRPD3, MED20, RPS21, YARS1, EIF1AX, MAD2L1, PSMB6, THOC2, GGPS1, POLR2C, EIF4A3, NCBP2, LSM5, TOP2A, RPS4X, DAD1, TRAPPC3, EPRS1, RPL18A, DDX56, GPN2,
HMGCS1, SF3B5, RGPD6, CCT6A, RPL15, DYNC1I2, RPA1, PLK1, RRM1, WDR33, GSPT1, RPL17, H2BC7, ORC6, SF1, RPL7A, SRP54, SRSF3, PSMA2, POLR1F, MED11, RPL10A, CDT1, RPL13, RPL7L1,
ARMC7, SMU1, RPS19, RPL30, PMF1, NIP7, POLR2B, NSF, POLR2F, PSMA6, PSMA7, SNRPG, RPS12, CENPK, PLGLB2, HINFP, RPL38, CPSF3, SNRPD1, PAFAH1B1, NSL1, SUPT16H, MYC, NAA15, RPL11,
VPS28, SNRPA1, RBMX, HJURP, CDC16, MCM5, RPL3, NARS1, DEFB4A, COG8, RFC5, FBXO5, SRSF2, USP39, FAU, TINF2, ARIH1, SNU13, COPB1, TSLIG1, SRSF1, ACTR10, RPL7, SPC24, PUF60,
LSM2, CCT8, ATP5F1D, SLU7, RPS11, MED6, CENPN, UBE2I, RPL6, NUP93, BCL2L2-PABPN1, FAM86B1, RPA3, PPP4C, NCAPD2, DTL, IGBP1, CENPA, PRELID1, HAUS3, SRP19, AFG3L2, INTS11, POLR2E, DUT,
ATP6V0D1, SAE1, PCNA, RPS23, DGCR8, INTS9, PSMA1, CSE1L, VPS25, DMAP1, MARS1, ANKLE2, EIF3I, POLD1, NDUFC2-KCTD14, YJU2, BIRC5, PCYT1A, CCNH, BNIP1, RPL8, SEC61A1, RPL12, CDC7, PRPF4,
SNRPF, VMP1, EXOSC6, ARCN1, COPS5, OGT, COPB2, RPS20, TUBG1, SPC25, TICRR, PCID2, WDR1, MED4, PPP1R7, PSMB5, RPL36, RPS24, TAF6, MCM7, TP53RK, H2BC3, RPL31, PPIL2, SF3B6,
HSPA9, ATP5F1A, COPA, NEDD8, TSR2, CDK9, ANAPC1, ALYREF, RPS5, NUBP1, GTF2E1, PPIL1, EFTUD2, VPS53, ABCE1, EEF2, RRN3, PSMC3, EIF3D, KAT8, MED31, MFAP1, ARFRP1, RPP38, TRAPPC1,
RPS3, SPCS3, GINS1, FIP1L1, RBBP5, UBE2M, EIF4E, NDC80, POLR2D, RPL27A, RBM14, HCFC1, LYRM4, POLR2G, ERH, PRPF40A, PRC1, HNRNPK, IARS1, PHF5A, PRPF8, DHX9, MED30, RPAP1, EIF2B2,
GTF2B, TRNT1, TUBB, ATP6V1E1, MCM3AP, ACTL6A, HAUS1, NAPA, DENR, SAP30BP, CHAF1B, DARS1, TRAPPC8, PSMC6, HEATR1, PRELID3B, FARSB, DDX20, RPS7, PPP1R12A, ZNHIT2, PSMB4, QARS1, CTDP1, NUP133,
THOC1, TOP3A, CDC23, H3C14, PSMB3, DHX37, DHX15, VARS1, CTNNBL1, XAB2, KARS1, INCENP, KNL1, EIF3B, SEC61G, SNUPN, PPWD1, YIPF5, CFAP298, ATP6V1B2, ATP6V1A, METTL16, NAA50, PRMT1, CDK1,
EIF5A, TUBGCP3, TUBGCP4, SKP2, CDC5L, RARS1, POLR3A, SNAPC2, KIN, MPHOSPH10, SS18L2, TTC1, DBR1, POLR2H, DHX16, CHMP2A, MIMS1, EIF2S3, SSU72, SUPT5H, RPS27A, CLP1, RSL1D1, U2AF1, TOPBP1,
MCM2, NKAP, CENPW, PNN, DDX54, PPP1CB, MED17, RPS14, COG3, SEC13, POLR1C, POLA2, TOMM22, PHAX, BCAS2, GTPBP4, NELFCD, DKC1, SNW1, POP5, CSTF3, ERCC2, RBBP6, POP1, BET1,
ACTR6, ANAPC10, GTF2H1, NUP160, RPL23A, CCT2, NPAT, SNRPD2, MAK16, CCT4, CRNKL1, TONSL, GAPDH, TARDBP, POLR2L, UTP11, RCC1, DDB1, CHEK1, RBM48, GTF2F2, METAP1, NUF2, RRM2, TSG101,
LARS1, RPS13, HNRNPH1, PPP1R11, WDR70, SNRNP25, MCL1, RNMT, SF3B2, SETD1A, PCBP1, NCBP1, SKP1, CWC22, UFD1, LAS1L, RPL24, TRMT112, SRP9, SCFD1, ALG11, CPSF2, RPL4, SYS1, PMF1-BGLAP,
LSM7, CINP, CDC73, RIOK1, PRPF31, IER3IP1, SRSF7, SARS1, PDCD7, CDC6, RBMX2, PLA2G10, PSMD3, FLI1, SRPRA, ECD, TAF1C, PCF11, RBBP4, CIAO3, WDR43, SDE2, YEATS4, H2BC9, CARS1,
SNAPC1, CIAPIN1, SNRNP40, PSMA3, SLC35B1, SPCS2, TIMM13, HNRNPU, SF3B4, THOC3, TOP1, SMC3, CTR9, EIF3F, RRP15, RPL13A, SSX2, RRP9, RAB18, H3C13, SNAPC4, SF3A3, RHEB, PSMD14, GPN1,
ISY1, SF3A2, RPLP1, H2AC16, DDX47, NUP98, MASTL, DHPS, CCT7, WDR75, ANAPC4, SSRP1, ESPL1, PKMYT1, NEDD1, RPS16, UPF2, CHMP6, NPIPA5, IARS2, RPS9, SNRNP70, POLR2I, UBTF, URI1,
WDR77, RBBP8, SMC1A, LSM4, IMP3, NUDT21, ATP6V1D, CDC20, SRCAP, TAF1, ZPR1, RUVBL2, NUTF2, VCP, INTS4, RBM17, MCM6, RMP24, SLC7A6OS, ZBTB11, SENP6, RPS8, USP5, SUPT6H, RNF113A,
SMC4, SLC9B1, SNAPC5, NPLOC4, LIN9, FARSA, CENPM, EXOSC2, COPS3, GNL3, HARS1, EIF2S1, ZWINT, SNRPB, BUD23, TANGO6, MED1, BUB3, SKA1, PSMD2, GET4, RNF20, NMD3, POU2F1, CDK11A,
DYRK1A, H2BC4, DONSON, RABGGTB, POLE2, ACLY, TMEM41B, RACGAP1, NOP58, TTC27, POLD3, KRR1, FCF1, CENPE, MED7, H2BC15, TARS1, TRAPPC5, MVD, UBA1, ABCB7, INTS7, NUMA1, RPL35A, RAD17,
HTATSF1, SNRNP200, SYMPK, NUP85, WDR3, POLR3E, MEPCE, EXOSC8, MTREX, NPM1, GEMIN8, IK, TPT1, NOL9, UTP15, RBX1, MDN1, MFN2, RMP64, CENPO, TOE1, XRN2, NAT10, USPL1, TRAPPC11,
UTP4, NUP43, TERF1, MVK, COPZ1, DDOST, TAF1A, DR1, SACM1L, WARS1, KPNB1, MED22, RAB3GAP2, NOP56, DYNC1H1, RPL23, SNAPC3, MED28, ERCC3, BRIX1, RNPC3, SCD, H2AC14, DSN1, GINS4,
PTTG1, PSMG4, GPHRA, RPP14, CDC123, EXOSC3, RPS6, ALDOA, WDR36, DDX49, KPNA4, CCNL1, IPO13, ATR, KANSL2, XPO1, CCDC59, CFDP1, EED, SMC5, GINS3, GARS1, LTO1, GEMIN6, ATP5F1C,
AHCTF1, MAGOH, SPDL1, OSGEP, POMP, DHFR, DDX10, TAF10, GRPEL1, KRTAP4-11, DCTN5, EIF3A, SMG6, CEP295, FEN1, NOP2, NAA10, POLR3F, UTP25, RAD1, ANAPC5, PAM16, CRCP, MZT1, SOD1,
SNF8, ATP6V1H, TBCD, DNM2, RGS13, TUBA1C, PISD, GTF2A2, ACSL3, CSNK2B, EEF1A1, U2AF2, HNRNPL, INTS8, MIOS, U2SURP, NSA2, MED14, EIF3M, MIS18BP1, YAE1, SAP18, SRBD1, TIPIN, PFDN2,
SMC6, CHMP4B, MTOR, DNAJC11, TRIAP1, FBXW11, BTAF1, POLE, POLR1B, MARCHF5, ANAPC2, TRAPPC2, SAMM50, TFIP11, ABT1, PSMD13, POLR2M, TIMM23, EXOSC4, RGP1, RPF2, MCM4, CPSF1, RNPS1, CDK2,
UNC50, NCAPH, MCM10, PLRG1, COPS4, CENPC, HAUS5, EEF1G, EMC7, COG4, UBAP1, UTP14A, NUDC, PSMB7, SNRPB2, TIMELESS, RFC3, CENPI, COPS8, POLR3K, FDX2, ING3, POM121C, CDC37, PREB,
PAK1IP1, PMPCB, DDX18, TELO2, UXT, GPHRB, ORC4, GPKOW, NOP16, RBM22, CAPZB, PWP2, TRMT11, TNPO3, JTB, COPE, NOP14, CDC45, TOMM40, PDRG1, OXA1L, DDX27, RPAP2, DYNLRB1, NIFK,
ZNF407, RBM39, GUK1, RPLP0, MED21, PGAM4, RTRAF, POP4, SKIC8, CWF19L2, LSM6, GET3, DDX21, DCTN4, RFC4, CTCF, NAA38, NBAS, NUP155, BUD31, RSL24D1, RFC1, WDR12, INTS2, URB2,
LIN52, RANGAP1, SPOUT1, ELAC2, GEMIN4, NRDE2, MED27, TTI2, EIF3CL, POC1B-GALNT4, RPP30, PELP1, CCT3, NUP54, NCAPG, ZCCHC9, ELP3, SRSF11, MAD2L2, TUBGCP2, CCNK, PRPF38B, ZMAT2, SDAD1, IFNA4,
NOL7, AQR, ARF4, TSR1, RRP1, MPHOSPH6, ZBTB17, RUVBL1, CHERP, CHAF1A, NUP214, TAF1B, INTS1, HSPA8, FAM32A, YBX1, NUS1, HIGD1A, GNL3L, COPS6, ELP2, BRF2, SF3B1, VRK1, CDK7,
PPP2R1A, INTS5, COX19, CIAO2B, COPS2, KIFBP, UBA2, TPX2, TMEM258, ATP6V1F, NOP9, FSAF1, MTBP, NHP2, EIF2B4, ATP6V1C1, GTF2F1, KLF16, MED9, WDR48, HNRNPC, VPS72, VIRMA, MIS18A, SCAP,
ALG1L1P, DNAJC19, TAF1D, H2AC15, TXN, NOP10, POLD2, SBNO1, PSMC1, UGT1A5, EXOSC7, PTPN11, NRF1, DNAJA1, UBE2L3, RIC1, ARL2, GLE1, RAD51, PTPN23, CENPT, TPR, NUP153, RPL14, PRPF6,
ISG20L2, RPLP2, DPH3, UBB, CHCHD4, RCOR1, RPL18, SPRTN, TMEM167A, SF3A1, ZBTB35, HAUS7, OPA1, RPP40, LSG1, IPO11, NOL8, SRPRB, XRCC5, KRTAP1-3, RPL35, ZC3H13, TGS1, PARL, SCNM1,
EIF3E, CRLS1, PPIAL4G, MBD3L3, PIK3C3, NDUFB3, MED18, H3C15, POTEI, TIMM29, NOC2L, LSM3, WDR24, PTPMT1, SRRT, POLR3C, PTAR1, THOC5, THG1L, ELP6, ATP5PD, TIMM10, CACTIN, GPS1, EMC2,
DNAJC17, SEM1, ILF2, ZFC3H1, ATP6AP1, RANBP2, PSMD1, MLST8, TUBGCP6, BRD4, ETF1, NIT2, RAB1A, ZNG1C, KRTAP9-4, RFC2, FNTA, WEE1, EIF5, RPRD1A, RPL36A, UBE2NL, LYRM7, ADSS2, TCOF1,
MED29, CDCA5, RPL34, PFDN6, LTV1, SIN3A, MRPS21, ELL, DCUN1D4, PSMA5, LUC7L3, ALG2, TTI1, COX7B, NDOR1, H2BC11, ATXN10, DHX8, COPG1, BANP, SMS, GEMIN5, ELOC, RIOK2, RPL39L,
CENPQ, ANKRA2, NOL6, SUGT1, ATL2, MCM3, TMA16, NUBP2, COG1, RCL1, MRPS14, TRRAP, RTF2, DIMT1, TXNL4A, ELP5, SNRNP27, EEF2KMT, RABGGTA, METTL15, LONP1, UTP20, BRF1, RARS2, TADA2A,
TAF2, TRIM48, CHD4, PSMD6, UPF1, INO80, ZNF431, RPL27, TAFAZZIN, PAF1, VDAC1, PGK1, ANAPC11, CDC26, NMT1, HNRNPM, ATL1, CCT5, LMOD1, TUBGCP5, ENY2, RACK1, ZMAT5, RPL22, ZNF335,
SMG7, RPL26, DBF4, COG2, INTS13, HSP90B1, UBA52, ARGLU1, ATP5PO, ORC1, MMGT1, GOSR2, SOX2, MAX, DDX51, VPS37A, NAE1, RAB6A, BMS1, RAE1, RRP7A, PSMD7, KRTAP5-10, TAF12, YKT6,
PES1, DDX46, KRTAP5-6, LCE2A, NLE1, XRCC6, PSMG3, ZNF484, WDR18, POLA1, TRAPPC13, INTS10, METTL14, WDR5, ICE2, SMARCA5, SPINK14, EIF2B5, RTF1, SCAF11, MANF, C12orf75, TBL1XR1, EIF3C, RAC1,
ANGPTL5, RINT1, LCE1A, UCHL5, AAMP, CAB39, DCTN3, OIP5, DNAAF10, FKBP1A, RRS1, IQCB1, SHLD2, YTHDC1, C8orf44, VPS54, DAZL, ZNF585B, UBE2C, RPP21, NVL, FAM133A, SPEF2, GBF1, ELP4,
VPS51, NFYA, RPN1, XPO5, TEX10, EAPP, BAP1, NCKAP5L, NDE1, CUL3, TBC1D3F, ESS2, DYNLL2, MTERF3, STX18, EMC1, SRFBP1, ELAVL1, FAM9B, GTF2A1, NSMCE3, TIMM44, VPS29, THAP5, USE1,
SNIP1, NUFIP1, SRP72, MED26, THOC7, HAUS6, CDK12, KRTAP9-2, AKR1C2, ZNG1A, HSPA5, PPP3CB, MCRS1, ZNF273, PABPN1, ZFAND1, NOC4L, PPP1R15B, SBDS, NELFB, FAM133B, BCAP29, BRD2, CENPL, AGPAT1,
DPY30, DCTN2, OTOP1, ASH2L, DDX23, GPN3, NUP107, EIF5B, CIMAP3, CDCA8, RAMAC, PIK3R4, MED10, COG7, RBM25, IPO7, ERLN, CIMIP1, AATF, KRTAP9-3, ZBED11, KRTAP9-6, CYP3A43, CPSF6, EBNA1BP2,
TMA7, ANLN, ATP6AP2, SGO1, NDC1, PSMB2, LSM11, GTF2H2C, HIKESHI, NUCLEOLIN, BRD8, RNGTT, URM1, EIF1AY, POLR3H, GTF3C2, MMS19, GLRA2, RNF168, CEP55, ALG13, MREG, NDUFA5, RGL4, MRPL38,
ZNF69, GOLT1B, EIF2B3, UBE2V1, NUP35, EIF6, TTK, YWHAE, COX20, NSMCE4A, GKAP1, PNO1, ANKMY2, KDM2A, WDR82, SPANXN2, MMS22L, H2AC17, NHLRC2, TMED10, EMC3, PLK4, UBE2S, KRTAP5-11, PDCD11,
SNX6, MRTO4, CNOT7, GTF2H4, RFT1, DDX50, LETM1, SLC39A7, CAPZA2, BYSL, TTF1, RPL19, RAD9B, BIRC6, FBXO25, TOMM70, CETN2, DNTTIP2, RSPH9, CDIPT, EPC1, H2BC6, RPL10, KISS1, GABPB1,
ZRSR2, SPATA17, NPY1R, KDM5C, GEMIN7, CLSPN, BUD13, ANAPC15, WBP11, PPP1R8, CHORDC1, ARL1, RAD21, SNRPC, HDAC3, NSMCE2, RBM8A, CENPP, ARMC10, TRMT5, ARHGEF2, TBC1D20, CETN3, TCP1, FCGR1BP,
POGLUT2, TUBA1B, PSMD11, KAT5, GSK3B, RPAP3, COMMD8, LMO7DN, MGAT4D, DNAJA3, LACC1, PSG11, TOMM20, GNG5

Screen: Cell-essential genes in SK-PN-DW
Genes with a Scaled Bayesian Factor (BF) greater than 0 were identified as fitness genes (hits) for this cell line in this CRISPR screen. The modified BAGEL analysis computed gene-level BFs by the sgRNAs by averaging them instead of summing them. A 5% FDR threshold was used.
Cells: SK-PN-DW (Cancer Cell Line)
Setup: Timecourse, 14 Days
Phenotype: cell proliferation
